Gene list: MBD6
Species: Homo sapiens
Database: Harmonizome dataset CM4AI KOLF21J CRISPRi Gene Perturbation Atlas
Description: methyl-CpG binding domain protein 6.  (NCBI Entrez Gene Database, 114785)
Set type: gene perturbation
Association: gene-gene perturbation associations by differential expression of gene A following perturbation of gene B
Measurement: gene expression by RNA-seq

Increased expression (252):
CLEC19A, COX6A2, CDHR4, FAM163A, OR2B6, TRPM1, PRSS33, HPD, TRPC7, GRAP, SLC9C2, SLX1A, IL12A, SLC28A2, ACTL10, CYP4B1, AKR7L, GNLY, PXT1, CD96, SMIM35, CD6, SRL, ZNF804B, TACR2,
SLC25A41, LRRC14B, SERPINA10, IL5RA, IL22RA1, SPINK4, DNASE1L3, HPR, TM4SF1, HES3, OSGIN1, PEAR1, CXorf65, OR2AG1, NUDT18, GNG13, ITGB3BP, IL2RA, NRAP, MYO1A, TSHZ1, CPLX3, ASGR2, LVRN, RXRG,
APOBR, CCN3, WT1, HBA1, SLC15A5, ARHGAP36, ASB10, SLC23A3, RFPL2, CA9, ZNF556, OR1L8, MS4A14, ELSPBP1, GPR52, EPCIP, ANGPTL8, H3-5, PCLAF, GOLGA6L7, SLC7A13, HBG1, OR2T8, KRT80, CEACAM8,
SLC1A7, FAM237B, TBXT, CIMAP1C, DEFB109B, H2BK1, LOC124903372, TMEM238L, LHFPL7, CIBAR2, H2BW2, CFAP157, CCDC187, COMMD4, NEURL3, PTPRH, TMEM95, DTHD1, SLFN14, HDC, ISM2, FPR2, PLVAP, FGF21, SLC5A2,
MAGEB3, DAO, PARVG, LTK, SAA4, S100G, EXOC3L4, PIWIL1, C1QTNF9, BHLHA9, IL4, ZIC4, IYD, SMCO3, AQP6, CIDEA, KCNK9, PRSS55, TBC1D26, NGB, TBX1, NUTM2A, POU3F2, BCL2A1, SLC7A4,
CTXN3, SLITRK2, LST1, LRRC74A, APOL3, FAM135B, CHRFAM7A, SPATA31E1, GOLGA6B, F2RL2, GFI1B, CLEC4D, TRIM50, CERKL, A3GALT2, C22orf42, DRD5, AGXT2, COMP, ERMN, P2RX6, CMTM5, TAAR1, IRX1, LRRC25,
GHRH, LKAAEAR1, PITX3, TSSK1B, GALP, WNT10B, CD22, KRTAP13-4, LMX1A, NPR3, EBI3, GPT, MYDGF, ART1, NRGN, BOD1L2, ICAM2, THEM5, RPGRIP1, NAT16, CD86, FAM81B, OTOP2, PSG9, MOG,
EFCAB12, KLHDC1, ESPNL, GPRC6A, CEACAM20, NDUFV2, RASD1, CALHM2, LDOC1, KBTBD2, GAL3ST1, TOMM20, ZXDC, PSMC5, ZSWIM5, EMC6, DAG1, HK1, DAPK1, SPHKAP, SCT, IL1R1, CD274, ZDHHC1, SIRPA,
SRRM1, KCTD6, NUDC, FAM167B, MYO7A, ZNF582, SBDS, UCP3, DAGLB, H4C11, TRABD, OR1F1, GRIN3B, COX5A, EGFL7, JAGN1, PDSS2, RPL27A, SEC61B, NR1D1, NIT1, STOX1, GIPC2, PSMC2, ZNF569,
MRPL27, MRPS25, ACYP1, IGBP1, GRWD1, YES1, RASSF4, PEF1, BLTP1, TRPV4, SLC19A2, MICB, TYMP, SRRM2, ACE, NAB1, PEX7, ARHGEF6, CDAN1, SMAGP, RTF2, MBIP, FAM53A, ARHGEF37, HERC6,
TAF1, CHDH

Decreased expression (130):
- DNAI2 (dynein axonemal intermediate chain 2)
- SYTL3 (synaptotagmin like 3)
- ZNF492 (zinc finger protein 492)
- ABCA12 (ATP binding cassette subfamily A member 12)
- CYP2B6 (cytochrome P450 family 2 subfamily B member 6)
- S100A1 (S100 calcium binding protein A1)
- SLC24A2 (solute carrier family 24 member 2)
- ARSF (arylsulfatase F)
- SLC16A6 (solute carrier family 16 member 6)
- ARHGAP31 (Rho GTPase activating protein 31)
- PLEKHG7 (pleckstrin homology and RhoGEF domain containing G7)
- HTR4 (5-hydroxytryptamine receptor 4)
- GRIK2 (glutamate ionotropic receptor kainate type subunit 2)
- RPL3L (ribosomal protein L3 like)
- HES2 (hes family bHLH transcription factor 2)
- BAAT (bile acid-CoA:amino acid N-acyltransferase)
- SLC39A5 (solute carrier family 39 member 5)
- MYO16 (myosin XVI)
- IRX4 (iroquois homeobox 4)
- GCKR (glucokinase regulator)
- GALNT2 (polypeptide N-acetylgalactosaminyltransferase 2)
- NKPD1 (NTPase KAP family P-loop domain containing 1)
- TMEM213 (transmembrane protein 213)
- CLRN2 (clarin 2)
- WEE2 (WEE2 oocyte meiosis inhibiting kinase)
- FAM3D (FAM3 metabolism regulating signaling molecule D)
- LMNTD1 (lamin tail domain containing 1)
- DUSP8 (dual specificity phosphatase 8)
- B4GALNT1 (beta-1,4-N-acetyl-galactosaminyltransferase 1)
- MEGF10 (multiple EGF like domains 10)
- INTS15 (integrator complex subunit 15)
- KCTD12 (potassium channel tetramerization domain containing 12)
- TMEM272 (transmembrane protein 272)
- FAM240A (family with sequence similarity 240 member A)
- TEX14 (testis expressed 14, intercellular bridge forming factor)
- ITGB3 (integrin subunit beta 3)
- PGA5 (pepsinogen A5)
- EXOC3L1 (exocyst complex component 3 like 1)
- C1QTNF2 (C1q and TNF related 2)
- CRLF2 (cytokine receptor like factor 2)
- SHQ1 (SHQ1, H/ACA ribonucleoprotein assembly factor)
- CCR9 (C-C motif chemokine receptor 9)
- MOCS2 (molybdenum cofactor synthesis 2)
- ITPKC (inositol-trisphosphate 3-kinase C)
- CNTN3 (contactin 3)
- GPSM2 (G protein signaling modulator 2)
- ZC3HAV1 (zinc finger CCCH-type containing, antiviral 1)
- TRPC4 (transient receptor potential cation channel subfamily C member 4)
- POLD2 (DNA polymerase delta 2, accessory subunit)
- AGTPBP1 (ATP/GTP binding carboxypeptidase 1)
- EYA4 (EYA transcriptional coactivator and phosphatase 4)
- GARIN2 (golgi associated RAB2 interactor family member 2)
- DNAI3 (dynein axonemal intermediate chain 3)
- ATG2A (autophagy related 2A)
- TMEM200B (transmembrane protein 200B)
- SOX10 (SRY-box transcription factor 10)
- MYH7B (myosin heavy chain 7B)
- STXBP6 (syntaxin binding protein 6)
- VMA12 (vacuolar ATPase assembly factor VMA12)
- STUM (stum, mechanosensory transduction mediator homolog)
- PBX1 (PBX homeobox 1)
- HMGCR (3-hydroxy-3-methylglutaryl-CoA reductase)
- XK (X-linked Kx blood group antigen, Kell and VPS13A binding protein)
- ENTPD4 (ectonucleoside triphosphate diphosphohydrolase 4)
- PRPSAP2 (phosphoribosyl pyrophosphate synthetase associated protein 2)
- HOMER1 (homer scaffold protein 1)
- CMSS1 (cms1 ribosomal small subunit homolog)
- KLHL4 (kelch like family member 4)
- SORCS2 (sortilin related VPS10 domain containing receptor 2)
- ADCYAP1R1 (ADCYAP receptor type I)
- PSMD4 (proteasome 26S subunit ubiquitin receptor, non-ATPase 4)
- RBMS2 (RNA binding motif single stranded interacting protein 2)
- CCDC110 (coiled-coil domain containing 110)
- PHOSPHO2 (phosphatase, orphan 2)
- C1orf116 (chromosome 1 open reading frame 116)
- DKK3 (dickkopf Wnt signaling pathway inhibitor 3)
- ADGRE2 (adhesion G protein-coupled receptor E2)
- MAGI2 (membrane associated guanylate kinase, WW and PDZ domain containing 2)
- CREBL2 (cAMP responsive element binding protein like 2)
- FLVCR1 (FLVCR choline and heme transporter 1)
- NME8 (NME/NM23 family member 8)
- IFIT3 (interferon induced protein with tetratricopeptide repeats 3)
- DAB1 (DAB adaptor protein 1)
- SERPINE1 (serpin family E member 1)
- DPF2 (double PHD fingers 2)
- RBM20 (RNA binding motif protein 20)
- ASPG (asparaginase)
- ZNF841 (zinc finger protein 841)
- TSSK3 (testis specific serine kinase 3)
- MLYCD (malonyl-CoA decarboxylase)
- SSX2IP (SSX family member 2 interacting protein)
- RIMS1 (regulating synaptic membrane exocytosis 1)
- ARHGAP35 (Rho GTPase activating protein 35)
- ZFAND1 (zinc finger AN1-type containing 1)
- ZNF625 (zinc finger protein 625)
- LRRC4C (leucine rich repeat containing 4C)
- FOXN3 (forkhead box N3)
- LDLRAD3 (low density lipoprotein receptor class A domain containing 3)
- TRMT9B (tRNA methyltransferase 9B (putative))
- MARK3 (microtubule affinity regulating kinase 3)
- TRAPPC8 (trafficking protein particle complex subunit 8)
- ZCCHC4 (zinc finger CCHC-type containing 4)
- RHPN2 (rhophilin Rho GTPase binding protein 2)
- DNAJC5 (DnaJ heat shock protein family (Hsp40) member C5)
- NASP (nuclear autoantigenic sperm protein)
- PDE3A (phosphodiesterase 3A)
- FOXP1 (forkhead box P1)
- MYO1B (myosin IB)
- NICOL1 (NELL2 interacting cell ontogeny regulator 1)
- AFTPH (aftiphilin)
- ADGRE5 (adhesion G protein-coupled receptor E5)
- RELN (reelin)
- PELI2 (pellino E3 ubiquitin protein ligase family member 2)
- MRFAP1L2 (Morf4 family associated protein 1 like 2)
- LBR (lamin B receptor)
- SLC35B1 (solute carrier family 35 member B1)
- STAG1 (STAG1 cohesin complex component)
- POMT1 (protein O-mannosyltransferase 1)
- C8orf88 (chromosome 8 open reading frame 88)
- ANKRD50 (ankyrin repeat domain 50)
- SLC7A10 (solute carrier family 7 member 10)
- RECQL4 (RecQ like helicase 4)
- NRG3 (neuregulin 3)
- CABIN1 (calcineurin binding protein 1)
- SLC30A8 (solute carrier family 30 member 8)
- CLIC2 (CLIC family member 2)
- CASP3 (caspase 3)
- SLC44A5 (solute carrier family 44 member 5)
- CRACD (capping protein inhibiting regulator of actin dynamics)
- CTNNA3 (catenin alpha 3)
